Set: BRD-K32240435
Species: Homo sapiens
Database: Harmonizome dataset LINCS L1000 CMAP Chemical Perturbation Consensus Signatures
Set type: small molecule perturbation
Association: gene-small molecule associations by differential expression of gene following small molecule perturbation
Measurement: gene expression by L1000 assay

Increased expression (79):
SLC35B1, MCOLN1, PRLR, LOC202181, TRO, CCT2, ELP1, COPS7B, ZNF669, SH3BP5, LRP3, POU5F1B, ADRA2C, DDX39A, CACNA2D2, NOCT, HSD17B10, MAT2A, HACL2, PODXL, COG7, BAHCC1, UNC13A, AKAP8, THNSL2,
ELOVL6, CCL23, GDAP2, NME1, CNMD, FBXL18, ALK, POU5F1P3, IL17RB, L1TD1, GNL1, TRH, CCT7, ADNP2, MATK, ZNF44, FES, PAXBP1, MTRR, TSPYL4, CDH15, APBB2, KPNA2, ENTREP3, SNF8,
GJD2, HNRNPAB, AHSA1, SLC1A4, ADIRF, GPR153, IGSF1, PINLYP, RET, TOR1AIP1, GALNT14, ZNF562, LIMS2, EHD3, KLHL29, TIMM50, USP36, CRYGC, GPN1, OPRD1, CRYGD, NPEPL1, ARHGAP21, TEAD3, CD9,
ARMCX1, GMIP, VSIG10, ALMS1

Decreased expression (106):
GNAI1, ENOSF1, EPPIN, GRM6, ZNF528, ADAM5, MKNK1, LYN, TRIM48, BAIAP2L2, CYLC1, OR2W1, CHAT, CLEC2B, STAG3, MS4A5, ADM, NUP62CL, BAD, ZNF835, COL15A1, IFNA16, STXBP6, PCDH11X, PDHX,
LRP2BP, CLEC4E, HEXA, GPR37, RRH, GS1-600G8.3, TM9SF3, TM4SF4, PHEX, P2RY14, LTA, SOX30, KCNJ6, ANKRD34C, CYP2B6, SPICE1, PSG4, HTR2A, F5, CSF1R, MANSC1, ADAMTS6, MC2R, ARHGEF26, FNTB,
HLA-DOB, CST3, ZNF816, CHRM2, LST1, IL21, IFNA7, CCR3, PSG6, BMP15, PLA2G2D, PIGB, OR12D3, CRISP2, OR2J2, F2R, PSTPIP1, ARHGAP12, KCNV1, ARAP2, RAD21L1, PTPN2, CLCA3P, HTR1F, CRISP1,
CFAP74, AMELX, ZCCHC4, SP140, TMEM156, RNF32, DRC9, IL26, ELK4, KYAT1, STAMBPL1, FTH1, DNAJC22, C1R, ADAMTS20, RAB3GAP1, VTCN1, LRRC23, TEX12, EEF1AKMT3, OR7A5, TAOK3, PRKN, ANKLE2, EDF1,
COL5A1, TCL6, COLEC10, TCTN2, C1S, CFAP70
